Increases Efficacy Myeloproliferative Neoplasms GSE91062 3
Homo sapiens, Enrichr library RNAseq Automatic GEO Signatures Human

Study: GSE91062
Set type: genes differentially expressed between conditions of a GEO RNA-seq study

Up-regulated or higher (250):
ABCC3, ABTB1, ACCS, ACKR2, ACSM3, ACSS1, ADAM28, ADD1, ADD2, ADD3, AGO4, AGPAT4, AKR1C1, AKR1C3, ALAD, ALAS2, ALDH1A1, ALOX15, ALOX5AP, ANK2, ANXA1, ANXA4, APBB1IP, APLF, ARHGAP24,
ARHGEF17, ATF7IP2, ATM, ATOSA, ATP7B, AXL, BAZ2B, BNIP3L, C11orf21, C1RL, CACNA1H, CACNG8, CALCOCO1, CAST, CASTOR3P, CAT, CCDC92, CCNG2, CD36, CD84, CERKL, CHMP1B2P, CILK1, CLK1, CNRIP1,
CPED1, CREBRF, CRTC3, CTSV, CYBRD1, CYP4V2, DENND10, DEPTOR, DES, DNASE1, DUOX2, DZIP3, EFCAB12, EHBP1L1, ELMO1, EPB42, EPOR, EPS8L3, ERCC5, ERG, ERMAP, ERVFRD-1, EVPL, FAM171A1, FAM8A1,
FAXDC2, FBXL20, FPR3, FZD4, GALC, GALNT10, GALNT5, GDPD1, GIPR, GOLGA6L5P, GTF2IP4, GYPA, GYPB, GYPE, H2AC6, H2BC5, HBP1, HEATR5B, HEPACAM2, HERC2P4, HERC2P5, HPGDS, HPSE2, IFT122, IL18,
IL33R, IL5RA, IQSEC3, ITGB4, ITGB7, ITGBL1, JUP, KDM5B, KEL, KLHL24, KRCC1, KYNU, LBH, LDB1, LIPH, LMO3, LMO4, LPAR6, LRRC7, MARCHF8, MFSD2B, MICAL2, MIMS2, MPL, MS4A2,
MS4A4E, MSL3, MTRNR2L10, MTRNR2L8, MTURN, MXD4, MYCT1, MYO15B, MYO18A, MYO1G, MYO3B, N4BP2L1, NAALAD2, NCAM1, NCOA4, NEO1, NFIA, NFIX, NIPAL3, NLRP1, ODAD1, ORAI3, P2RX5, PAN2, PAQR8,
PARP15, PBXIP1, PCMTD1, PCMTD2, PDCD4, PDZD2, PEAR1, PGLYRP4, PHACTR4, PHF6, PIGQ, PKLR, PLAC8, PLD1, PLEK, PLEKHA7, PNRC1, POF1B, PPOX, PRKACB, PRSS23, QPRT, R3HDM2, RAB11FIP1P1, RAB37,
RBM20, RGS6, RNASE1, RNPC3, RP11-153I24.5, RP11-299H22.3, RP11-844P9.2, RREB1, RSRP1, RYR2, S100A10, S1PR1, SATB1, SELENOP, SELPLG, SERPINI1, SESN3, SFXN3, SH2D1B, SH3BGRL, SIM1, SLA, SLAMF6, SLC12A6, SLC24A4,
SLC25A37, SLC40A1, SLC4A5, SOSTDC1, SOX4, SPTA1, SPTAN1, SPTBN2, ST8SIA6, STAT6, STK38, STON1, SULT1A1, TACC2, TANC1, TESPA1, TEX9, TFDP2, TFR2, TGIF1, THBS3, TMEM14C, TMEM72, TMT1A, TNFSF13B,
TNK2, TOM1L2, TP53INP1, TPP1, TPTEP1, TRAF3IP3, TRANK1, TRIB2, TRIM66, TSPAN32, TTLL3, TXNIP, UBASH3A, UPF3A, VIM, VPS50, YPEL2, YPEL3, YPEL4, YPEL5, ZFP36L2, ZNF493, ZNF521, ZNF528, ZNF69

Down-regulated or lower (250):
PGS1, HEG1, MCM10, FEN1, CISH, PHGDH, FASN, TCOF1, IDI1, APOL1, PSAT1, BCL2L1, POLA2, SIGLEC6, MTHFD1, CYB5B, DHCR7, PTGER3, TOMM40, E2F1, CTPS1, SLC18A2, LINC02693, FARSB, DSCC1,
HMGCR, NFKBIZ, CACNA2D3, DDX21, RRM1, MCL1, DDIAS, DTL, PSMD1, AKAP12, NCAPD3, TRIM71, CHSY1, NSUN2, VDAC1, RRP1B, HSPA5, PSMA5, RANBP1, RPF2, ETV4, AEN, MARS1, SPRED1, MTHFD1L,
LRP8, MCM6, MYO10, PA2G4, CYP51A1, FDPS, SLCO3A1, HSPE1, ZNF175, TUBA1B, SLC5A6, CHEK1, NOLC1, CDCA5, YES1, HMGA2, UTP4, STIP1, FKBP4, CDC25A, IRF1, MANF, RAD51AP1, PPAT, DGKI,
CHAF1B, WT1, ETV5, TIMM17A, VDR, TIMP3, CSE1L, ODC1, DNMT3B, PDE7A, MS4A4A, CLN6, PTPN1, CLSPN, DIAPH3, CALU, SNRPG, MYBL2, PLCH1, NUP107, BMP6, CD33, NME1, GMNN, GINS1,
LDHA, LIMK2, MCM3, ADAMTS14, AARS1, SLC7A8, STAT1, TYMS, STRIP2, TRIP13, MGAT4A, ATP2A2, ADAMTS1, RAB27B, HSPA9, TMEM97, SLCO4A1, GJA1, WDR76, AQP3, SOCS3, RRM2, HMGCS1, PLSCR1, SIGLEC12,
HYOU1, EIF4G1, LDLR, MCM2, TCP1, THBS1, TUBGCP4, NIP7, PARP9, CAD, DLAT, SLC2A3, TAP1, CCT8, FANCD2, NUP188, EXO1, VEGFA, HSPA8, DUSP6, KAZN, IGFBP4, PRF1, ZNF331, LRRC59,
DNAJB11, SLC20A1, HSP90B1, SLC43A3, DDIT4, GARS1, OSMR, SQLE, WARS1, SAMD14, HCK, PAICS, PCNA, STOM, EIF2S1, UBASH3B, CDC45, CBS, STAB1, SCD, CYCS, PIM2, GFOD1, PPIF, PSMC3,
NOP2, HSPD1, ANOS1, CCT4, PIM1, SNRPA1, TOMM5, EGR1, HSPH1, NECTIN2, RAD54L, SHCBP1, ITGB3, PNPT1, WNT11, TIPIN, PSMA3, PMP22, FCGR2A, CHAF1A, PSMD14, CD44, ATAD2, ENOPH1, ACTN4,
ICAM1, AQP1, ORC1, CLPTM1L, SLC25A5, CDC6, DHCR24, GP6, CCR7, RFWD3, PDIA4, CCT6A, BRIX1, CALR, BHLHE40, TMEM108, GGCT, CCND3, DNMT1, BLM, SLC7A1, INSIG1, XBP1, SLC39A14, SH3PXD2B,
NAGA, NAA15, HSP90AA1, KIF21B, KPNB1, SERTM2, RFC4, NSFL1C, NCEH1, TAP2, TPM4, NNMT, WDHD1, TNFRSF8, SLC1A5, TUBA4A, CAMK2G, ACAT2, MCM4, SAMSN1, WDR4, PSMD11, MTHFD2, DGKG, MCMBP
